# Lateral Migrasomes Modifies Recipient GSE130759 1

Organism: Mus musculus
Source: Enrichr library RNAseq Automatic GEO Signatures Mouse
Set type: genes differentially expressed between conditions of a GEO RNA-seq study

Up-regulated or higher (250):
Cog5, Myo10, Cgref1, Vps45, Myo1d, Fan1, Kif4, Nek9, Zc3h13, Gfpt1, Atg16l2, Chmp5, Glrx3, Rps3, Aco1, Gm28438, Kpna4, Nek8, Map2k7, mt-Co3, Hsd17b4, Rnf41, Lars1, Ints4, Chd9,
Cplx2, Eif3c, Trp53inp2, Sesn3, Fam168b, Avil, Gm15280, Ddb1, Arhgap11a, mt-Cytb, Cyb5r3, GM10800, Ylpm1, Rpa1, Lonp2, Dhx29, Ghitm, Acat1, Nol3, Capn2, Adh5, Rbm3, Gmfb, Tln1, Tpm4,
AI606181, Ddx1, Gbe1, Orc3, Lta4h, Msh2, Trim12c, Nrdc, Cat, Pdcd6ip, Actg1, Pola1, Copg2, Serpinb6a, Zeb2, Cdc42bpg, RP24-560O24.2, Mapre1, Rps23-ps1, Gm13340, Pkm, Gpi1, Dysf, Wsb2, Anp32b,
Nono, Aldh3a1, Tpp2, Sf3b1, Rps6ka3, Tnn, Atxn10, Gm2223, Prim2, Myof, Anxa6, Pcbp2, Rplp1, Anxa2, Aktip, mt-Nd6, Echs1, Crabp2, Myo5a, Copb2, Oxct1, Cltc, Mthfd1, Anxa5, Ascc3,
Lars2, Sqor, Mfsd11, Myh9, Dstn, Fgd3, Dctn1, Cald1, Cgnl1, Snd1, Pgk1, Copa, Slc60a1, Tars1, Farsb, Lhfpl4, Fer, Pi4ka, Rps18-ps6, Rab13, Lancl1, mt-Nd5, Gm7336, Ssrp1, Suclg2,
Sfpq, Pitrm1, Cmtm4, Cast, Lpp, Psme1, Hmgn5, Nmt2, Gdi2, Hbs1l, Ctu2, Tpt1-ps3, Fubp1, Gsn, Cct8, Naf1, Caprin1, Pygl, Unc45a, Samd4, Taldo1, Naa50, Rpl7, Cs, Idh2,
Elk4, Matr3, Tbl3, Ap2b1, Pgghg, Crebl2, Rps15a, Kif5b, Capn6, Acly, Rpl3-ps1, Anxa1, mt-Co1, Psmd2, Flii, Trim56, Ttc12, Prpf8, Xlr, Nedd4, Rpl27, Atp5f1a, Pfkp, Miga1, Dhx9,
Npepps, Rabep2, Dusp19, Prkcb, Rpl9, Scd1, Zbtb12, Dst, Rps7, Uba1, Snrnp200, Cpsf3, Eef1a1, Fggy, Inpp1, Drc8, Nrcam, Ide, Eftud2, Sec13, Dars1, Dcp2, Apobec3, Net1, Dnmt3a,
Rps3a2, Pmpcb, Grem1, Iqgap1, Alox8, Usp12, Cct4, Rps3a3, Htatsf1, Ddr2, Rps18-ps5, Tbl1xr1, Ap3b1, Copg1, Pkp4, Prep, Eef2, Pcnx4, Tpm2, Sh3pxd2a, Rps3a1, GM10801, Mcm7, Msn, Lin7c,
Vwa5a, Ptgr1, Pex6, Vars1, Septin6, Maff, Cfap251, Tmem170b, Oat, Cenpb, Vps41, mt-Nd2, Zfp106, Serpinb1c, Paics, Map3k20, mt-Nd4, Kif1c, Trak2, Fh1, Palld, Hadha, mt-Nd1, 5730409E04Rik, Atp5f1b

Down-regulated or lower (250):
Uggt1, Sun1, Megf8, Mia3, Srpra, Itga5, Prkcsh, Sema6b, Reep4, Itgav, Serpine1, Emc1, Sparc, Tspan31, Rpn2, Ncln, Slc1a4, Nptn, Tmem43, Entpd6, Zmpste24, Serinc3, Dgcr2, Tmem59, Pmp22,
Gns, Creld2, Grn, Timp2, Alcam, Loxl3, Cd81, Ermp1, Cfap43, Sdc1, Adam17, Atp6ap1, Pcyox1, Mgat1, Nptxr, Il17ra, Tmed10, Htra1, Sdc4, Slc38a10, Slc7a5, Hsd17b12, Emc3, Srebf1, Gja1,
Ppic, Cd63, Ldlr, Syt13, Slc71a2, Col4a1, Colgalt1, H2-K1, Ddost, Epha2, Vmp1, Tm9sf1, Fads3, Bcap31, Ggta1, Colec12, Col8a1, Tor2a, Slc3a2, Ssr2, 2510039O18Rik, Gprc5b, Ero1a, Arl6ip5, Col5a3,
Tmed9, Cd151, Sun2, Slc6a6, Kdelr2, P4ha1, Gpc1, Efemp1, Il4ra, Slc39a6, Cmtm6, Ankle2, Tmem168, Slc7a3, Erp29, Lamc1, Degs1, Elovl1, Cldn15, Magt1, Mfsd12, Sqle, Lamp2, Adpgk, Piezo1,
Nucb1, Hmgcr, Itm2b, Tfrc, Sigmar1, Col5a2, Psap, Tmx3, Spdl1, Aqp1, Ctsd, Kcnn4, Txndc15, Col4a2, Cpd, Tm9sf3, Nomo1, BC017643, Hyou1, Stom, Sema3c, Tspan4, Ppib, Itgb1, Cadm4,
Vegfa, Col5a1, Calu, Os9, Cd44, F11r, Esyt1, Tmem109, Slc2a1, Tgoln1, Col1a1, Plxnb2, Hspa5, Ddi2, Hsp90b1, Mfge8, Cdc50a, Tmx1, Metrnl, Aebp1, Emp1, Canx, Rdh11, Nrp2, Laptm4a,
Lamp1, Vangl1, Numa1, Calr, Tnfrsf12a, Unc5b, P3h1, 9530068E07Rik, Lbr, Mogs, Tmed7, Vldlr, Jagn1, Serpinh1, Pdia3, Slc16a1, Angptl2, Tm9sf2, Msmo1, Sec61a1, Mcfd2, Axl, Plxna1, Slc12a4, Plod1,
Pcyox1l, Csf1, Cd164, Matn2, Ctsb, Plod3, Lpcat3, Sel1l, Lrpap1, Lman1, Spp1, Asah1, Pttg1ip, Rcn2, Aplp2, Ptgir, Stim2, Serinc1, Saraf, Ctsz, Pdia6, Por, Col3a1, Pofut1, Sppl2b,
Tmem41b, Hspa13, Atp6ap2, Txndc12, App, Tmx2, Mfsd1, Spcs2, Emilin2, Myadm, Tm2d3, Pdia4, Rpn1, Ktn1, Il1rap, Fstl3, Abcc1, Ngf, Tmed5, Sgpl1, Akap1, Selenos, Mfap3, Emc7, Chpf,
Slc35b2, Cnpy3, Srprb, Surf4, Sptlc2, Serpinf1, Crtap, Atp2a2, B4galt5, Tnfrsf26, Ccnf, Bsg, Tmbim6, Adm, Ganab, Ctsl, Itga6, Fbln2, Dnajb11, Lamb1, Arl6ip1, P4hb, Ccl2, Col1a2, Kdelr3

Study: GSE130759
